Cell-essential genes in PE/CA-PJ34 (clone C12)
Homo sapiens, BioGRID ORCS

To identify gene hits at an FDR < 0.05, ORCS estimated FDRs for the CERES Avana dataset using customized gold-standard positive and negative sets of genes. The custom positive set included genes essential in at least 90% of cell lines in both the CERES Avana dataset (PMID:29083409) and the 10 lines included in Bertomeu et al. (PMID:29038160). The custom negative set included genes essential in zero cell lines from one of the two datasets and in <=10% of the other dataset.

Cells: PE/CA-PJ34 (clone C12) (Cancer Cell Line)
Setup: Timecourse, 21 Days
Phenotype: cell proliferation
Library: Avana (CRISPRn, knockout, Cas9)
Format: Pool, negative selection
Genes scored: 17670
Analysis: CERES
Hit criterion: Score.2 (FDR) < 0.05
Study: Meyers RM (2017), PMID 29083409

Hits (2076):
SS18L2, PSMB3, POLR3A, EEF2, RPS20, CHAF1B, POLR2L, BUB3, SNRPD1, CLNS1A, TBC1D3C, PSMA1, AIRIM, SNRNP200, PRPF8, ANAPC11, WDR82, PSMD7, TXNL4A, RPL12, VPS25, HAUS1, POLR1C, MAK16, ESPL1,
MASTL, PSMD14, DPAGT1, PCNA, DDB1, TRMT112, CDC123, ANKLE2, DYNLRB1, PELP1, GINS2, PSMD6, RPP21, SARS1, CDC45, PSMA3, ATP6V1B2, SNRPB, RUVBL1, CDK1, YARS2, CCT3, RPS11, DBR1, RAN,
POLD3, DHX37, MYC, RFC3, SBDS, CDC27, RPL23, RPL37, WEE1, TRNT1, CHMP6, SNRPF, PSMA6, BUD31, PDRG1, SMU1, YARS1, RNGTT, THAP1, AARS1, PSMB4, SPC24, TUBGCP2, RBM22, PSMA7,
DNAJC17, MTREX, POP5, CLTC, LUC7L3, ETF1, SRSF7, LYRM4, POLR2J, GINS1, CWC22, CDK7, RACK1, EIF2S1, ATP6V1F, MMS22L, UTP4, TBC1D3H, SF3B3, EXOSC8, NEDD1, PUF60, CDC5L, SNRPD2, POLR2B,
ATP6V0C, HYOU1, SF3B5, ATP2A2, MED30, SF3B4, ALDOA, BIRC5, RPL9, MARS2, POLR3H, PRPF19, NARS1, WDR43, KIF11, KPNB1, MCM7, NIP7, GUK1, BUD23, TRIAP1, RPL19, OSGEP, ISCU, ZPR1,
GTPBP4, SNRPE, PRC1, RUVBL2, XAB2, POLR2C, CHCHD4, NCAPG, DHX8, WDR18, RPL27, NFS1, TOP2A, FARSB, LSM2, COPS6, PLK1, RPL18, PHF5A, SDE2, CKAP5, HSPA9, CIAO1, PRELID1, WDR74,
PPWD1, ARMC7, SNRPA1, CDC16, SNAPC5, NUDT21, RRM1, UTP15, POLR3B, NOC3L, COPG1, CTCF, NOP14, SF3A1, CCNA2, TSR1, RRM2, XRCC6, DTL, CDC23, PRIM1, SF1, POLR2E, PSMC5, PCF11,
PMPCA, ELP6, RPL8, COPB1, DONSON, PSMA5, GPN2, POLE, LONP1, SEC13, ELP3, SYS1, UBL5, POLR2A, RNPC3, U2AF1, INTS11, RPL10A, TTC27, DDX49, CENATAC, CDCA8, ZNHIT2, SRSF2, TBCB,
NAA15, PSMB5, PSMB6, COPS5, PWP2, PAFAH1B1, ACTR6, RPLP2, HAUS5, POLR2I, CHEK1, NEDD8, WDR7, HDAC3, DDX56, UBE2M, CCT4, EIF3CL, MIS18A, KARS1, SNRNP25, CIAO3, RFC2, GTF2B, PPP2R1A,
SLU7, BRF2, POLR1A, PMPCB, TANGO6, CPSF4, PFDN2, RPA1, FAU, RPP14, NUP93, GGPS1, POLR3K, TRAPPC8, RPL4, LRR1, TRAPPC3, PRPF31, VCP, DTYMK, NACA, PSMG4, RABGGTB, RCC1, INTS4,
TNPO3, RPS29, GSPT1, SRSF3, GEMIN5, DCTN6, ELP1, PSMA2, NOP10, AFG2B, PSMA4, ILF3, CENPN, URB1, CENPW, TAF7, DYNC1I2, PSMC3, SNW1, PFDN1, SUPT5H, TTI2, CPSF1, NOP56, EIF2B3,
UBTF, ACTR8, PMF1, SCAP, IK, NUP205, TIMM10, MED11, HNRNPK, ATP6V0B, CHMP2A, RPP40, RACGAP1, KIN, HNRNPM, ELOB, IMP4, EIF3I, SAE1, ANAPC2, ROMO1, NELFB, BUB1B, TUBB, LSM3,
FNTB, MRPL21, SUPV3L1, RPS9, LTO1, TMA16, SLC39A7, CLP1, TARS1, SUPT6H, WBP11, CCT2, LSM7, PKMYT1, MTBP, COPB2, PSMD4, ELP5, METTL16, DDX54, RPS16, EXOSC2, CDC7, RRS1, RPS24,
RPL11, MCM5, SNAPC3, RABGGTA, NUP85, NUF2, GPN3, ERH, WDR77, FBL, TCP1, SSRP1, SFPQ, PFDN6, PELO, EIF3A, NOP2, UBR4, ARL2, CDC20, ABCE1, TOMM22, RSL24D1, POLE2, CENPK,
PLK4, ATP1A1, PPP1R12A, NOL6, RPS13, HNRNPC, NSF, RRP12, XRN2, PDCD2, DDX41, ZBTB11, PRPF38A, CSNK2B, RPL5, SNRNP35, ALG11, MRTO4, PAXBP1, SNAPC1, RPAIN, SOD1, LSM8, RPL3, RFT1,
H3C15, ECT2, WDR55, NOL10, ECD, DHX15, QARS1, PPP2CA, GPN1, ARCN1, DNAJC8, HEATR1, ZMAT5, NVL, PDCD11, IPO9, RRP1, RPL37A, TRAPPC4, HARS1, PI4KA, TIMELESS, CPSF2, WDR75, PSMD13,
TUBG1, IARS2, RTCB, NOP58, PCBP1, LETM1, MTPAP, PHB1, SPOUT1, AFG2A, TAF1C, ARIH1, DDX55, PCBP2, ZMAT2, SNAPC2, YJU2, ATP5ME, SSU72, DCTN5, SF3A2, SNU13, SRP54, COPA, DHPS,
RPS6, DUT, TPI1, MRPL49, UPF2, XPO1, BYSL, IARS1, RAD21, MAD2L2, ALG2, TOP3A, PRELID3B, RPL24, RPL18A, RTF2, BRIX1, PSMB2, CCNH, RPL7, DDX42, INTS9, THOC7, RPS15A, PPA1,
DARS1, NIFK, ABCF1, COPS4, SYMPK, PAM16, TRAIP, NMT1, YKT6, TRRAP, AURKB, CHAF1A, SMC2, INTS3, MED8, COPS3, FEN1, PTPN23, UTP3, SNF8, ATP6V1A, CDIPT, KANSL3, NCBP2, RPLP0,
POLR2K, DHDDS, CTDP1, CIAO2B, SNRPD3, HSPD1, RPL32, SPC25, NUS1, DDX23, PSMD1, DDX47, SRBD1, GEMIN6, DNAJC11, NOM1, PIK3C3, DPH3, RPS28, RAE1, RBM48, USP36, RPS19, PLRG1, URI1,
NAE1, NMD3, PAK1IP1, ZNG1B, KCMF1, USP5, TAMM41, SON, RPS18, RBBP4, MMS19, PFN1, RBM8A, PRMT1, CMTR1, EIF5, CRCP, RPS3, MARS1, RPA3, INCENP, GINS4, TPX2, SNRPG, ILF2,
IPO11, TINF2, DYNC1H1, MCM2, POLR1H, TSEN2, SRP72, PSMG1, RPS25, DNM2, CUL2, EXOSC6, TUBA1C, CCT8, ANAPC4, RPL14, PPA2, CHERP, PRPF6, CDT1, SMG6, CUL1, TMED7, NUP43, CRNKL1,
SASS6, NPAT, TMEM258, METTL14, POLR3F, KIF18A, RSL1D1, SEC61A1, MOCS3, VHL, CFAP298, MED4, H2BC11, WDR3, EXOSC10, PABPN1, EIF3E, RPL17, NCAPD3, MED17, NDOR1, TRAPPC1, PSMD3, SNIP1, RIOK1,
SEH1L, TIMM13, EIF3B, SNRNP70, TARDBP, EEF1G, BORA, CHD4, POLR1E, RBBP8, NOP16, GAPDH, ATP6V1G1, CNOT3, MAGOH, RPS12, RBM25, RPL38, HINFP, METTL1, SOD2, HSPA5, MRPS11, UBA3, ALG1,
NAA50, SF3B1, RPL7A, SNRPC, ATP5F1B, SAP30BP, EIF2B1, RMP64, UBA2, SBNO1, ACTR2, SAP18, PTBP1, GTF2A2, U2AF2, MCM3AP, POLD1, EIF4E, VMA22, POLR1B, POLR2G, NUP133, MVK, BUD13, YJU2B,
CAPZB, SMC3, CSE1L, CCND1, CDC6, ACTL6A, RPS17, UBE2N, RPL31, SACM1L, GNL2, STRAP, INTS5, SENP6, CCT5, UPF1, DMAP1, RPL35, PPP1R8, RPS14, UTP20, TBCC, ATP5F1C, GRPEL1, NSA2,
SRP14, PKM, NSMCE3, KIF23, HSPE1, CHORDC1, PPP1R11, RPN2, MDN1, SNRNP27, SF3B2, TXN, PPIL1, RTTN, MFAP1, PPP4C, ALG14, EBNA1BP2, BMS1, PPAN, SART3, ANKRD49, RBM17, WDR12, INTS1,
RPA2, MRPL33, POLR2D, ISY1, PRPF38B, RPL26, RPAP1, COPS8, KRR1, GARS1, CENPA, ERCC2, DDX10, ZNF830, CARS1, RPS27A, WDR5, NUTF2, KTI12, LSM6, C1D, SMG1, RBM28, MRPL53, EPRS1,
DNAAF10, RPP30, RPN1, GET1, HNRNPH1, SHQ1, CTU2, GTF2E1, WNK1, EIF4A1, IMP3, MAT2A, TPR, MRPL4, TXNRD1, RRP7A, GTF2E2, GTF3A, EIF3G, CEP43, MRPL14, PTPA, PPIL4, EFL1, OIP5,
PSMB1, PRPF4, EIF5A, NXF1, NOL9, NOP9, NOL7, NAT10, BCLAF1, KDM8, KAT8, CDK9, NLE1, NOC4L, SCFD1, PSMG3, EEF1A1, TUBGCP5, NRDE2, RFC5, SGO1, PPP1R2, EFTUD2, TUBGCP3, SYF2,
TAF6, MRPL10, FCF1, VARS1, EIF2B2, AURKA, ATP6V1E1, UQCRH, PNPT1, THG1L, ACTB, SF3A3, PPP1R7, GINS3, RPS3A, FOXD4, NDC80, RPS8, TICRR, GNL3, TEN1, FBXO5, RPS23, NUCLEOLIN, ZNHIT3,
VPS13D, LARS2, CMPK1, COPZ1, EXOC4, MED22, ATL2, LSM4, TRAPPC11, EXOSC5, EIF4G2, AFG3L2, PPP1R10, TFB2M, OSTC, FARS2, DDX24, CHMP5, TTK, MIS18BP1, CLPB, TOMM40, MTOR, RPL13, MRPS5,
TBCD, MRPL39, SETD1A, HSPA14, C19orf53, SUMO2, SRSF11, SUPT16H, FMC1-LUC7L2, SCD, TARS2, RAD9A, RRN3, HYPK, PCID2, NCAPG2, PPP1R15B, TONSL, CDC73, BRD4, CDC37, NDUFS5, HAUS3, VRK1, CSTF1,
POLA2, CWF19L2, CCAR1, VMA12, CACTIN, TACC3, TIMM23, STX18, NAPA, DDOST, GNB1L, GOSR2, NUMA1, RPL27A, UTP18, WDR83, KLC2, CPSF3, TRAPPC5, RBM39, ACTR1A, MRPS23, PSMD11, RPL15, DENR,
RBBP5, MRPL16, RBM14, SEM1, EXOSC4, SMNDC1, RPF2, DDX51, ORC6, SUGP1, EIF1AD, TICAM2, FIP1L1, TBCA, EIF3D, VEZT, ESS2, MCM6, PPP6C, IPO7, MAD2L1, VIRMA, RNF4, DHX33, EXOSC7,
WARS1, COG3, ATP5F1D, SLC25A26, PWP1, CHMP7, METAP1, TAF5, MRPS6, POTEG, KRI1, TAF8, PPIE, CIAPIN1, GRB2, SPCS3, CRLS1, RPAP3, EIF3M, SRFBP1, EP400, DDX19A, RPF1, PRPF3, PGS1,
POLR3C, FARSA, RNMT, AARS2, ZW10, SRPRA, CENPP, CEP131, PSMC6, CFL1, NHP2, COPE, PES1, ESF1, GET3, EXOSC3, BANP, MRPS21, GCN1, AK6, MOG, ANAPC1, YEATS4, TOMM20, BANF1,
NOP53, DR1, LARS1, EIF4A3, PARS2, FIS1, WDR46, MCM4, ANKRD20A2P, STARD7, UBE2I, SRP9, EIF2B4, RPL36, SRSF10, RPL34, DCTN4, URM1, ZNF207, HNRNPL, CCDC59, UBAP1, XRN1, TERF2, SMN2,
ZNF407, CCDC86, HAX1, NPLOC4, ICE1, BOP1, MRPS25, POLR1F, SMARCB1, MRPS27, HAUS6, CENPT, PTPMT1, MRPL15, DNAJC9, SNAP23, COPS2, SKP1, GTF2A1, TBL3, DERL2, SLC7A6OS, YY1, MRPS14, NKAPD1,
ATP6V1C1, RBMXL1, ATP5PB, SPDL1, PDAP1, UFD1, SEPSECS, PABPC1, EIF3H, PREB, TOPBP1, INTS7, DDX27, PYM1, RPS5, RCL1, GBF1, SMC4, MED28, METAP2, ELP2, CWC25, KDSR, DAD1, PRPF40A,
SRP19, SMG5, RPL23A, IFITM3, LSG1, THOC5, CDC40, PLA2G10, SPCS2, TFAM, TAF1D, SF3B6, SPRTN, RMI1, CAP1, CD2BP2, GMPPB, ANAPC5, NCAPH, CINP, THOC3, DHX16, ENO1, ADAT2, MNAT1,
ZC3H8, RANGAP1, TUT1, NCAPD2, SEC61G, RPL6, PSMG2, AHCTF1, TSEN54, RPS2, RBM19, AAMP, DDX11, MRPL12, ACTR10, PSMC1, POLR3E, FNTA, RAD51, THAP12, DDX18, MRPL57, ZNHIT6, COX7C, GTF2H4,
MED26, SUPT4H1, COASY, SIN3A, INO80B, RRP15, NCAPH2, MED7, NUP54, VMP1, AP2S1, SKIC8, NAF1, CHCHD3, TUBGCP4, PPME1, NDUFAB1, DOHH, TIMM17A, RPSA, POP1, LSM5, NRF1, NRBP1, CHMP3,
POLRMT, ATP5PO, PTCD3, DSN1, MEPCE, EARS2, CHCHD1, GLMN, CCDC174, MED18, HSCB, EEF1B2, ARGLU1, POLR2F, ELL, CSTF3, NAA20, PSMB7, RPTOR, PAF1, VPS28, MRPS35, MTCH2, NCBP1, RPAP2,
RPL36AL, RIOK2, PNKP, CYC1, PHAX, TAF1A, TIMM44, ANAPC13, HMGCS1, UBE2L3, SLC35B1, MRPL35, FAM86B1, THAP11, DHX9, SNRNP40, TTC4, PFDN5, VARS2, SRSF1, HNRNPU, RBBP6, GPS1, MRPS16, DOLK,
NUP88, YRDC, MAU2, NDC1, ATP5F1E, MRPL27, CCDC51, BIRC6, MPHOSPH10, VPS51, TTC1, RNPS1, UFM1, ZBTB35, MED6, PSMC2, MSTO1, LCE1C, SFSWAP, CDCA5, PPIL2, ARPC3, DDX59, MRPL38, GGTLC2,
SSBP1, PRPF18, POLR2H, PPP1CA, MRPL18, DDX21, SART1, HLA-C, ERCC3, OR4F4, NR2C2AP, PHB2, SRRM1, ALYREF, FDXR, BRF1, GTF3C6, SAMM50, ZNF236, ATF4, GRWD1, MRPL43, MYBBP1A, NUP107, NOB1,
SEC63, RAD17, INS, PSMD12, XRCC5, INTS10, MRPL55, NSMCE1, INTS6, DCTN3, NELFA, KRABD5, GTF2H1, TEDC1, ZWINT, TIMCC, ATP5MG, ST20-MTHFS, MRE11, MRPL45, LSM10, ATRIP, KNTC1, AP2M1, UTP11,
EMC3, IER3IP1, POP7, JAZF1, GAK, PSME1, H2BC14, TUBA1B, RPRD1B, PGAM1, TEX10, H2BC13, H2AX, EXOSC9, BUB1, ZNF492, ZNF574, MYBL2, MCM3, RAB6A, EWSR1, SURF6, CFD, PYROXD1, GALP,
DNAJA3, COX15, USPL1, SRP68, NUBP1, ORC3, RPLP1, TAF10, TELO2, AGAP6, GFER, CNIH4, GAR1, CFLAR, SNRNP48, BRAT1, MRPL51, TTI1, RARS2, FTSJ3, PRMT5, TUBD1, TCOF1, RGPD6, TNNT2,
EXOSC1, AKIRIN2, HARS2, DNM1L, AQP7, UTP23, MRPL32, HAUS4, ATP6V1H, SLBP, TAF1B, ZFC3H1, SNUPN, MBTPS1, NUP214, METTL3, PRDM10, WDHD1, POP4, POLD2, GFM1, BDP1, TUBE1, NUP160, TSG101,
CAMLG, TRMT5, PRKRA, RPE, NFYC, RPS21, MRPS24, UBR5, TAF2, NUP35, INTS14, VPS41, ORC1, PRKRIP1, ATR, PRRC2A, SRRT, MRPS12, NOS1AP, NFYB, HAUS8, THOC1, UTP25, RRP9, MRPS18B,
KAT5, STX5, MRPL36, HIRA, HJURP, EIF1, NUDC, ITGB7, CYCS, PCNT, GTF2H3, TERF1, CIRSR, TXNL4B, NUP153, EXOC1, INTS15, NOTCH2NLA, DAP3, POLR3D, CENPC, GEMIN4, DDX20, CEBPZ, MRPL13,
LRRC37B, NHLRC2, TIMM9, LRPPRC, H3C13, TMEM167A, DCTN2, COQ2, ELAC2, LRRC37A3, ANAPC15, WDR4, DIS3, RPS15, YME1L1, RBM42, CPSF6, PPP1CB, NBPF3, RAD51D, FAM25G, RTRAF, BARD1, RCC1L, NELFCD,
MRPS22, IPO13, POC1A, ORC4, RPS27, AASDHPPT, CEP135, NUP62, GEMIN7, EIF4G1, TFIP11, HMGN2, ATP5F1A, CSNK1A1, IMMP2L, BTBD9, ACLY, CLASRP, URB2, MIS12, RPP38, MRPL24, PPIH, RPS7, ADAR,
RHEB, MFN2, MRPS18C, PSMD2, NUP98, WWTR1, YBX1, ZC3H18, ZCRB1, PPP2R3C, MRPL22, MRPS10, ARPC4, STRIP1, DPPA5, EXOC2, COG2, H2BC6, REV3L, WDR24, RNF14, PC, PRP4K, ANAPC10, MRPL34,
GPI, ATP5MF, USP39, SMC6, NOPCHAP1, PPP1R14B, SARS2, YTHDC1, PPY, CCT7, WDR70, MCL1, MCMBP, GMNN, MRPL28, NUBP2, SRCAP, NSMCE2, ISG20L2, EIF6, ARFRP1, COX5A, MRPL41, LIN54, CCP110,
ANKRD36, HSF1, MRPL9, TMED2, CCT6A, RPUSD4, ALG1L1P, CENPH, NBAS, UCHL5, CXXC1, HEMK2, 729574, CTNNBL1, INTS2, POLG2, TOE1, CNOT1, DDX52, RBAK-RBAKDN, EIF3F, SREBF1, MRPL46, DNLZ, MTX2,
UQCRC2, CAND1, AGAP5, NUP155, LST1, NOC2L, C1QBP, PPARGC1B, SPTLC1, ATP6V1D, UBC, PSMD8, TWNK, GSTT2B, SLC25A28, GTF2F2, JMJD6, HSPA13, ALG8, DBF4, EXOC3, ARF4, TRIP13, GABPA, UQCRFS1,
WDR33, POLG, RPUSD3, RFFL, WDR1, PTCD1, PSMC4, EEF2KMT, KRTAP5-7, ELP4, SDAD1, NPM1, LENG8, RFC1, CDAN1, SYVN1, SDHD, NUDT4, RPS19BP1, KNL1, RTEL1, UQCRC1, QRSL1, FLII, HECTD1,
BNIP1, HMGCR, CENPL, CFAP20, MRPS26, FAM133B, FNBP4, COA7, GJA3, SLC4A5, GMPS, ISCA2, ABT1, TSPYL5, POLR1G, CENPO, WTAP, LTV1, C9orf78, SDHAF2, ADAT3, SMARCA5, H2AC20, MED9, SMARCE1,
ORC5, BCS1L, NDUFAF8, ACO2, MYO1H, OST4, SEC16A, AQR, EXT2, NOL12, H2BC15, NOL8, SRRM2, FAM32A, NARS2, NFRKB, GLE1, MRPS7, HAMP, NELFE, MRPL19, COX5B, TIMM29, NDUFB6, NOLC1,
KCNJ4, PRORP, NUDCD3, TRPM7, LCMT1, STIL, H2BC3, MRPS31, XRCC3, INTS12, ZBTB17, KRT10, CCNB1, CEP85, MAEA, UBA6, KRTAP4-2, PSTK, ACTR5, ZCCHC9, PPIA, VCPIP1, SARNP, MRPL2, KANSL2,
NDUFB2, UBA5, OR1D2, TTF2, DIMT1, VPS35, NDUFA5, TRMT61A, DDX1, RPL7L1, THOC6, MED21, TADA3, GAB1, LSM11, XPO5, LTBP3, AHCY, CENPE, NDUFS2, MRPL54, TLN1, LEMD2, TMEM130, SNAPC4,
PTPN11, PNN, NPAS4, USP7, LINC03124, SRF, TSEN34, TRIT1, HTRA2, KMT2D, RBM5, CCDC12, INTS8, NPIPA5, NDUFA11, TGS1, COX6C, CCNK, CBX1, RPL28, RAB18, RTF1, DHX29, MED10, H2AC8,
RUMY2, HAPSTR1, H2BC4, DNAJA1, ZNF317, TOP1, IFITM2, ASF1B, OR11H1, CFDP1, NDUFB4, POGZ, MED29, MTERF4, CFB, YAE1, CDK11A, GTF3C5, TPT1, U2SURP, RPL17-C18orf32, RANBP2, DHX36, ADRM1, IMPDH2,
PNO1, CTPS1, UBA52, WDR25, DDA1, STAT5A, OPA1, E4F1, DNTTIP2, USE1, TMSB10, GLRX5, ACTR3, MEX3A, TBCE, STN1, KEAP1, FXN, POT1, WAC, DPY19L2, MRPL20, GTF3C1, WBP1, CUL3,
SPDYE2, TBC1D3B, NUCB1, AATF, CNOT9, GTF3C4, UBE2C, NDUFB7, IFT70A, EMC1, BAG6, RBX1, ELOA3BP, COA6, RNF168, TNPO1, CDK2, NEMF, HGS, DCLRE1B, ZNG1C, UBE3D, XRCC4, CEP295, UBIAD1,
PGD, FASTKD5, MRPS9, EIF4B, TIPIN, CHMP1A, DPF2, SKA3, VPS37A, RSRC2, GTF2H2C, BRCA2, GPR137, BRCA1, POU5F1B, CKAP2, RMP24, TMT1A, EIF2B5, CPAP, CLSPN, EEFSEC, TCERG1, ZFP69B, AURKAIP1,
PCNX3, NAA25, PALB2, PDPK1, VPS37C, PDCD5, MZT1, ELOC, TMEM165, KDM2A, NCKAP1, HSD17B12, NSUN4, MRPL17, VPS18, GTF3C2, YJEFN3, ZNF442, VPS72, RBFA, GRSF1, MRPL48, NSMCE4A, ZNF559, RNF40,
TSFM, MCRS1, UBE2H, MRM2, BET1, TMED8, MED20, KRTAP19-8, XYLT2, ACACA, ZER1, SRSF6, DRAP1, TEDC2, HMGA1, HSPE1-MOB4, NAA35, SEMA3F, TP53RK, OSBP, LAMTOR4, MRPL23, GSDMA, FDPS, VPS52,
COX17, PCSK9, UQCRB, ZNF468, TIAL1, KPNA6, NFKBIE, MRPS34, TEFM, ZNF335, PPRC1, HAPLN2, COQ7, ERVW-1, NME6, DHFR, COQ4, RARS1, SLC25A3, TOR2A, TIPRL, COG1, ZNF816-ZNF321P, GOLGA8K, H3C11,
KRTAP19-3, INTS13, SIGLEC14, ATPAF2, TUBGCP6, MKRN1, ERAL1, SUGT1, BRK1, DDX5, UBE2D3, MRPL3, MYADM, HOXD13, FAF2, STIMATE-MUSTN1, CSDE1, CLUH, TFRC, MRGBP, SLC16A5, ARL4D, ZNG1E, MSL1, RAD50,
EAF1, CEP192, ACIN1, OR1J1, SNRPA, RNF20, PPAN-P2RY11, TUBB8, RNF25, ZNF253, SEC61B, SAP130, CTR9, RFC4, C6orf15, MICOS10, DRG1, MTG2, PFDN4, ERBB3, NDUFB9, HSP90B1, OGFOD1, DOLPP1, NDUFAF3,
LARP4, TMEM242, DCPS, SUDS3, GPAT2, MRPS28, MTRNR2L8, RBM33, XRCC2, PRR5-ARHGAP8, GATC, VPS45, NPIPA1, SYT15, LAMTOR1, ZMYND8, UQCR10, MIPEP, BRD8, C12orf56, WRAP53, GPR61, NDUFA2, MRPS15, UROD,
ZNF506, SKP2, MRPS30, TMX2, EXT1, MAD2L1BP, TMEM82, BCAR1, UQCRQ, INO80, NDUFS3, NEUROG3, H2AC12, DDX39B, GANAB, SLC39A10, RANBP1, DXO, EFR3A, TPRKB, PCDH1, SPDYE1, SLC22A25, NDUFA9, PYURF,
ADSL, PROCA1, PDE12, CS, CRIPTO, WDR73, METTL17, OR7A17, STX4, CDC42SE1, SPTSSA, STON1-GTF2A1L, FCGR1BP, BTF3, RAB1B, LARP1, PMVK, CRKL, CTU1, H3-3A, CHTOP, RINT1, UBE2G2, NDUFS1, OTOP1,
FDX2, KRTAP5-9, YPEL5, GOLGA6L1, RPL41, TBP, COQ5, RPIA, CEP152, H2BC21, NAA40, TBC1D29P, TENT4B, TFAP4, OR7G2, ACHE, ZNF254, SRPRB, BCAS2, MOGS, ARF1, LAMTOR3, COX19, PALM2AKAP2, TSSK4,
GPR45, HMGB1, BCAN, RAC1, KLF7, PET117, COX10, SSBP3, TIMM22, PIGB, FBLIM1, CHCHD2, SLC39A5, HCRTR1, CABP4, ZDHHC22, SOX9, C4A, NSRP1, MRPL50, CLPS, PPIAL4D, NOL11, RNF5, SPATA31A6,
TAF12, ARMC6, RMND5A, YEATS2, H2AC13, TIGD3, SETDB1, LCN10, ARF6, CDKN2AIP, IMPDH1, RNF8, KRTAP10-1, TBL1XR1, EMC7, STT3A, OR10C1, DSCR4, INO80C, EPOP, FOXRED1, USP37, LIN52, IYD, USF2,
ERBB2, KRT8, AAAS, TTLL5, WDR88, SLC9B1, EXOC7, ACOT12, CUL7, ATP6V0E1, YWHAZ, SLC35G6, TSLIG3B, ARGFX, ASPRV1, USP8, DCTN1, SEC62, LINC02875, ZNF24, RPL30, TUSC3, CPAMD8, DIAPH1, DDX28,
SLC25A19, PSD4, CENPS, CHLSN, PINX1, ACTG1, MCM10, GPHRA, PDZK1IP1, NDUFC2, SLC2A1, C17orf58, COG4, TIMM8B, TUFM, HNRNPA1L2, TFB1M, PITRM1, TM7SF2, TRNAU1AP, UFL1, ENSA, UNC50, CNTNAP1, CEP57,
NUP37, ATP5PF, PPP2R2A, SOX10, EIF3J, CNN2, NDUFB8, GTSE1, SYNPO2L, TKT, GRHL2, MVD, GRK2, DIDO1, VPS29, MRPL1, SFTA2, AHSA1, CNP, SLC4A1AP, KIF14, DMKN, UQCC2, SGF29, SNRPB2,
DAXX
